# diclazuril

Organism: Homo sapiens
Source: Harmonizome dataset LINCS L1000 CMAP Chemical Perturbation Consensus Signatures
Set type: small molecule perturbation
Association: gene-small molecule associations by differential expression of gene following small molecule perturbation
Measurement: gene expression by L1000 assay

Increased expression (430):
GFM1, OR2B2, TFCP2L1, INSL5, TAAR2, TERT, ATG16L1, CRYGB, USP29, LINC00474, LIPG, MYOZ3, ZBED2, GNA14, CYLC1, F2RL3, ITPK1, IKZF3, USP49, EGF, SSX7, TMEM131L, ADAMTS6, NSUN7, PSG2,
PDZK1, RAB8B, ANGPT1, SOSTDC1, ADAMTS20, GCM1, ZNF157, MTMR8, CSF2RA, PLPP1, NGRN, RAVER2, DELE1, CYP19A1, AP4E1, RAG2, ALDH7A1, SQOR, CCT8L2, PAPPA, LRIG2, NOX3, PNLIPRP2, IL12A, TRPC6,
SPATA31F2P, POU3F2, CA12, LRRFIP2, NCAN, XIC, MLNR, POLR1C, CCDC144A, MASP1, CCDC198, TAS2R3, APBB2, NDUFV1, MRPS2, WNT2B, IFIT2, ULK4, IFNA7, DSCR4, SNRPA, CTAGE1, ST8SIA1, STAMBPL1, MFAP5,
HERC6, PTPRO, OR7E24, IL26, IFNA5, SPACA1, PARP11, GRIK3, TCL6, CTAGE11P, POU3F4, NCR3, SETBP1, CYP27B1, SLC25A28, KRT8, RASGRP3, PRR5L, TAS2R1, NDUFAF5, SMIM2, CLEC4E, LGALS13, SPO11, MROH9,
IFNG, RARS2, ZMYM6, ARHGAP24, MOGAT2, ZNF460, PRKX, HTR6, AQP8, SELENOW, WASF3, PDE4B, PCSK2, IDH2, P4HA2, GALNS, MMRN1, FKRP, ZNF362, PSG4, SLC26A4, APOBEC3G, IFNA14, ACAD10, TSPYL1,
PLA2R1, PPARA, ENGASE, NME3, SH2D1A, ICOS, AGTR2, USH2A, SPEN, POPDC2, CD200, CDH16, ATG3, PEX2, CLSPN, BCL2A1, MID1, CLDN8, RPL10, PLCE1, FLRT2, SERPINB13, ZSCAN18, TRAPPC6A, RHOA,
GUCA1B, PSG7, ANKRD2, ZNF814, ANKRD36BP2, HMGB3, PKNOX2, CTLA4, CHRNB3, ETHE1, NINJ1, SHFL, TAS2R9, EXOSC1, FAM13C, SLC5A4, TGFBR1, HOXB6, TIMM17A, GRIA3, CAND1, KCNJ16, LGSN, CACNG4, LAMB4,
ATF7IP, RNF19A, ZNF384, CCDC186, CELA2B, ACVR1B, CCNB1, RAD21L1, CD177, GCG, AMD1, LGALS2, MTR, H2BC13, OLAH, STK4, IFIT1, CIB2, TSPO, APOO, BAIAP2L2, PAQR6, GPR85, TAS2R16, CA1,
MYO7B, ATF6, PAPOLB, LALBA, FTSJ3, NTNG1, TAS2R13, BBS1, CHD2, RABAC1, ZNF471, DCBLD2, DCAF13, STAP2, CASP7, TMOD2, SP4, PDCD1LG2, BAD, IFNA4, PIK3CG, ZDHHC6, HCCS, REM1, DNAJC1,
THPO, TUFM, FBXO4, PKD1L1-AS1, NOTCH1, ADCY10, GP6, CAMK2N1, PLA2G10, TNFSF15, ASCL2, KRT19, COL4A4, ADRB2, SLC25A38, AREG, NDP, FXYD2, DPP6, PHLPP2, GOT1, ZIM2, GRM1, CSHL1, IRX4,
OSGIN2, RIMBP2, SLC12A1, HHEX, FCGR1A, ZNF205-AS1, COPZ2, KPNA5, FBXL7, EXOC6B, ATF1, ULBP1, PSG1, SIM1, ISG15, KRTAP2-4, UBE2L6, PAQR5, FYB1, RPS6KA6, UXS1, ADTRP, GNL2, UQCRC1, LAMB2,
EIF1AX, PRPH2, SLC7A7, ACAA1, TFCP2, IL12B, PLPP3, KDM6A, TRMT9B, HOPX, TRIM37, OR11A1, ASCC1, IFNA10, SYNPO, PTK2B, MDM2, TMEM222, CDH17, ELF5, GP5, CD69, RPS19, AP2S1, PHB2,
SNX3, DPH5, SYCE1L, OR10J1, REV3L, UFL1, RAB25, ATP6V0A2, NPAS3, RAB11FIP3, NDUFA10, RRH, SLC7A6, ZNF749, IL2, COLEC10, LRRC37A4P, ARHGAP29, SEMA4G, RAF1, MAGEA8, WRNIP1, APLNR, NR5A2, XPC,
DHRS3, BAHCC1, ZNF345, P2RY10, NFKB2, FTH1, DGCR11, DHFRP3, UMOD, GLI2, FAS, RUBCNL, IL15, DGKI, ZNF221, ID4, ZSCAN5A, OR12D3, PRKCE, TGFB2, ELOA2, CARMIL1, LAMP3, ACOX2, ST8SIA4,
MYO5A, CCS, PARK7, SLC2A4, CALU, ADA, VAMP3, RHO, BMP1, NRTN, PPBPP2, TRPV5, DIPK1A, EFHC2, CFAP20, ENDOD1, TNP2, HLA-DOA, IFNA16, TAAR3P, CHRNA10, SLC25A30, AFF2, CEP41, HGF,
BTN1A1, CCL14, H4C1, BPESC1, ARHGAP6, BPNT1, CALB1, IL1RAPL2, RGS7, TESPA1, GRM7, PNPLA3, HOXB9, MAGEC2, BCL7A, BACH2, TWNK, SRR, PTH, CHST3, PTH2R, TMEM231, KRT75, PREX2, PCDHB8,
PSG3, CD96, CLCN2, C3orf52, ACOT9, RS1, PAEP, CCDC33, EIF2B2, HOXB13, LTBP1, TEX12, FASLG, ANKHD1, CTAG2, TTYH1, DRD1, NR2C2, HTR2A, PLCL1, MX1, CEACAM7, TUBAL3, BBC3, PRKG1,
SNX11, HCRTR2, HOXD13, TRAF3IP2, KCNJ3

Decreased expression (372):
TBP, ADGRE1, INSRR, CD68, ZNF804A, TUBB6, FCHO1, TRIM36, CST8, TNFRSF21, PCDHB3, CCT5, APOBEC1, COL13A1, MYOC, RAD54B, CLIC1, ZNF556, CDKN1C, DSN1, DOCK3, SERHL2, GNB3, NAB1, PDE3B,
TP53TG1, PAIP1, OBP2A, ADAM9, CNTN2, CCP110, SLC25A13, MAP2K5, DSCAM, OBSL1, ARNT, SRD5A1, CEND1, REXO5, GHRHR, ZNF710, PZP, ZNF280D, DNM1, ASPHD1, ITGAE, IRAK4, DLK1, SLCO3A1, SLC35A3,
PRLR, CEMIP, CIDEA, ZNF623, CHRND, MYO7A, SERGEF, DSE, CCDC85C, RAB22A, RALGAPA1, TREH, MREG, GDF5, DTNB, VPS35, IRF5, DMBT1, CCDC30, BDH1, YBX2, PHLPP1, KDM8, LSM14B, ADM2,
PCDHB13, COX17, MUC5AC, PARG, VAMP4, JUNB, TDP1, CACNA1A, AP3B2, MARK2, PHACTR4, ZFR2, DLG4, SPAG5, NDST2, TBC1D22A, FANCA, PSMB8, RHOT1, PBX2P1, CPN1, FTCD, DTX2, BRCA1, NKX2-8,
TBCCD1, SGCA, GPD1, TEX13B, CCDC25, ANKH, PCNX2, ALG8, BTBD8, GNMT, PRLH, SPATA7, PSPH, GLRX2, AMELY, GDNF, PCDHB11, CEP76, TBX10, FBXL18, AZGP1P1, RXFP3, MSC, GSTT2, GABRE,
ONECUT2, STYXL1, ATF2, CILK1, TSPAN15, DEPP1, TAF6L, RBM26, NAA16, SLC35H1, DAB1, FZD10, REEP5, STEEP1, PAFAH2, ZNF292, SHBG, GDF2, TMEM209, CHRNE, CNGB3, RTL8A, FGF13, CEP162, HEATR3,
FZD8, TRPC2, CRYBB3, INPP1, TM4SF1, ZNF184, UBE2E3, FSTL4, RECQL4, ZNF107, GABRA3, CPNE1, GALK1, SCN5A, ROBO3, EXOSC8, RWDD3, THBD, CACNA1B, NTAQ1, CLDN4, SF3B4, IL5RA, BATF3, RPS5,
EEF1A1, KLF11, ZSCAN9, TMEM223, BEX3, PSCA, PEX14, CCL24, PSMD4, HDC, SLCO4A1, DLX6, MRPL52, MAGEA4, TUBA4A, PRPH, HOXB1, GUSB, CGA, LMO1, PFDN6, PTGER1, PELI2, KLF7, RNF216,
RAPGEFL1, SEC14L5, BCL2L10, CYP2C18, ELF3, HABP4, NTN3, UBE4B, FGF18, TRAIP, RUNDC3A, CBR4, ATAD2B, BCOR, N4BP3, OBI1, DLX5, ST8SIA3, ACKR2, GCGR, BPHL, CXCL12, KLHL3, NUP42, CEACAM4,
GMDS, CFI, RB1CC1, MDFIC, PCDHA5, SLC37A1, CACNA1C, INHA, CDX4, PRKCA, BLTP2, CAST, GLUD1, GAREM1, XRCC3, RAPGEF4, KIF13B, LAMC3, HS6ST1, ICA1, VPS13C, EEF1AKMT2, EPPK1, JMJD7, TAX1BP1,
APH1A, PIK3IP1, HAT1, DACT1, PDCD2, TOM1L2, MLH3, DDX54, H2BC14, WDR70, EEF1A2, PLIN1, SLC22A7, CRCP, SOCS3, ZNF250, SHOX2, SMURF1, AURKA, PROC, PKD2L1, TBL2, SUV39H1, PTPN21, PTK6,
MTUS2, DFFB, SIK2, CXCR4, KLHL23, AMMECR1, DNA2, FAM120C, ABHD8, DICER1, CHD7, GIMAP5, SOD3, RGS9, CCDC6, RAB35, CSK, PAK1, ZNF562, FBXO42, PFKFB4, APBA3, FRMPD1, HGH1, FGF23,
RFC2, DGKQ, GLS, MPHOSPH8, CDK8, GP9, CEP57, IFT81, MAFG, ATP5MF, ACVR1, STARD3, OSBPL9, SSX3, PAM16, RFC5, ZBED8, KCNIP2, CALB2, SERPINA7, PRKD3, HLA-F-AS1, HCK, PRSS21, SLC16A8,
C5orf22, HMGN5, TMEM158, IL36R, NQO1, VWA7, FHL3, PRR34, FZD3, GRAMD1B, FOXF2, TNNT1, CROCC, CDR2L, DEFA5, CCL15, ANKRD10, PADI1, RPL6, COLGALT2, HHAT, ARHGEF6, PPFIBP2, CTNNBIP1, TKFC,
TSPAN9, SCAF11, YWHAB, HEYL, SIX5, CASP8, GPR35, NCKAP1, ZNF217, THAP3, CLOCK, TAF11, CD5L, IRAK3, TRAPPC11, RNF25, ICAM4, FMO4, ZBTB7B, CLTCL1, APOM, TM9SF2
